Organism: Homo sapiens
Source: Harmonizome dataset Tahoe Therapeutics Tahoe 100M Perturbation Atlas
Set type: drug perturbation
Association: gene-drug perturbation associations by differential expression of gene following drug perturbation
Measurement: gene expression by RNA-seq

Increased expression (100):
PALM2AKAP2 MTSS1 RPS8 MT2A MACF1 STC1 RPL19 TPT1 RAI14 LAMC2 HLA-E HSP90AA1 HSP90AB1 LMO7 B2M RPL11 PLEC RPS12 APLP2 RPL37 NFATC2 EXT1 RPS6 CD44 LDHA
PODXL RPL37A PPP1R15A RASAL2 FTL RPS25 EIF1 RPL7 TMSB4X RPS3 MAP4K4 IFITM3 MYO10 SLC35F3 RPL12 RPS27 CSTB RPLP1 RPL30 PYGL ABTB2 HSPH1 CALB1 KCNMA1 SIK3
ATP2B4 RPL26 MYH9 FTH1 RACK1 ITGA2 TGM2 TIMP3 BHLHE40 IFIT3 FAM107B TXNIP MT1E AMOTL1 SOD2 RPS13 CDCP1 EEF1G HIVEP2 RPL31 AKAP13 RPLP2 ALCAM GRB10 HNRNPA1
DNAJA1 RPLP0 RPS17 RPS4X HSPA8 PABPC1 IGF2BP2 CAPN2 KCNK1 RPL5 LAMC1 DSTN MPRIP TPM3 RNF217 RND3 PRRC2C PSMA7 IFITM1 HMGA2 ANXA1 RPL35A KLF5 SERPINE2 ANKRD11

Decreased expression (100):
IL1RAPL1, SULF1, AHNAK, CD55, FOXO1, DPYD, PRELID2, RBM39, NAMPT, MYOF, GPRC5A, NEK7, FLNB, HSPA5, GAPDH, SLC45A4, TRIO, VCL, MEF2A, MECOM, H1-0, DDX60L, POTEF, EPB41L1, UBC,
KIAA1217, ARFGEF2, NCOA3, NRG1, ARL6IP1, METTL15, CTNND1, WSB1, PALLD, C4BPB, PLEKHA1, DHRS3, ANLN, ADAMTS16, ANKRD33B, PTPN13, LNPEP, EMP1, LDLR, NUCKS1, PHLDB2, FN1, BCL2L1, FOXP1, ITCH,
CDH11, VMP1, ARHGEF10, HP1BP3, ALDH3A1, NPEPPS, NT5C2, NF1, MBD5, SLC6A6, DDX17, PNISR, DIAPH3, SMYD3, OGA, PLAC8, HYCC2, DLG1, MARCHF6, CUL4B, YBX3, TOP2A, HSPG2, ZNF217, HSD17B2,
EGR1, OSMR, ANKRD10, MAML2, CLIC4, MORF4L2, TSC22D1, PIK3C2A, TNFRSF10D, NBEAL1, SBF2, MEIS2, PLAT, CRACDL, CALU, DDX60, BRWD3, PPP1R12B, SERINC3, AP2B1, EXOC6B, LAMA5, HIVEP3, PER3, DNAJC18

Gene list: Dabrafenib_Hs 766T
Dabrafenib perturbation in Hs 766T cell line (Tahoe Therapeutics)
